(+)-isoprenaline-3046
Homo sapiens, Harmonizome dataset CMAP Signatures of Differentially Expressed Genes for Small Molecules

Set type: small molecule perturbation
Association: gene-small molecule associations by differential expression of gene following small molecule perturbation
Measurement: gene expression by microarray

Increased expression (99):
HLA-DRA SEMA6B PDK4 TIMP1 BMERB1 NID2 MAPK7 THBS1 ADCY10 COL9A3 ZNF137P CASR TAAR5 GSTT1 ANK2 SVEP1 NR4A3 SPOCK1 KYNU CREM SCARB2 CDK19 GABARAPL1 EGR4 SCN8A
DUSP4 TAT MYH14 NT5E H2AC16 AXL NRG1 FTH1P5 FADS3 RASSF8 PRO2964 RASAL1 BLTP1 LAMB3 CD38 RGS12 CD86 SFRP5 MMP16 LMOD1 ID3 CD22 CALD1 DOCK4 DPEP2
SIPA1L1 PDE6H PCDHB17P FTH1 TIMELESS IL24 PPP1R3A TRANK1 BMPR2 CCDC70 TCP10L3 COL5A1 SRPX2 CRYBG2 SLC7A8 SUSD5 N4BP2L2 NRAP BCAS4 TYMP PCLO CACNA1G ARAP1 GK3 SULT2B1
IFNA6 TRAF1 DRC4 NTRK3 IGLV3-19 SDC2 TSBP1 CD72 ANG PKP1 PLSCR1 ENTPD1 MAPRE3 L3MBTL1 CD59 TNFRSF10D KCNQ1 TNP2 CHN2 RUNDC3A BCAS3 SRD5A2 TCL6 RRN3P1

Decreased expression (98):
- ACP6 (acid phosphatase 6, lysophosphatidic)
- AIM2 (absent in melanoma 2)
- ALS2CL (ALS2 C-terminal like)
- ANKRD55 (ankyrin repeat domain 55)
- ASAP1-IT1 (ASAP1 intronic transcript 1)
- ATXN2L (ataxin 2 like)
- BATF3 (basic leucine zipper ATF-like transcription factor 3)
- BHLHE41 (basic helix-loop-helix family member e41)
- BIK (BCL2 interacting killer)
- CD320 (CD320 molecule)
- CD34 (CD34 molecule)
- CDKL1 (cyclin dependent kinase like 1)
- CELP (carboxyl ester lipase pseudogene)
- CHAC1 (ChaC glutathione specific gamma-glutamylcyclotransferase 1)
- CTH (cystathionine gamma-lyase)
- CYP2R1 (cytochrome P450 family 2 subfamily R member 1)
- DDN (dendrin)
- DEPTOR (DEP domain containing MTOR interacting protein)
- DUSP8 (dual specificity phosphatase 8)
- ERCC2 (ERCC excision repair 2, TFIIH core complex helicase subunit)
- EXO5 (exonuclease 5)
- FAM86B1 (family with sequence similarity 86 member B1 (gene/pseudogene))
- FCGR1A (Fc gamma receptor Ia)
- FJX1 (four-jointed box kinase 1)
- FKBP4 (FKBP prolyl isomerase 4)
- FRS3 (fibroblast growth factor receptor substrate 3)
- GABRA4 (gamma-aminobutyric acid type A receptor subunit alpha4)
- GATA4 (GATA binding protein 4)
- GCH1 (GTP cyclohydrolase 1)
- GID4 (GID complex subunit 4 homolog)
- GRIP2 (glutamate receptor interacting protein 2)
- H1-5 (H1.5 linker histone, cluster member)
- HYAL2 (hyaluronidase 2)
- IBSP (integrin binding sialoprotein)
- IMPDH1 (inosine monophosphate dehydrogenase 1)
- JAG2 (jagged canonical Notch ligand 2)
- KBTBD4 (kelch repeat and BTB domain containing 4)
- KLF3 (KLF transcription factor 3)
- LGR4 (leucine rich repeat containing G protein-coupled receptor 4)
- LY75 (lymphocyte antigen 75)
- MAK16 (MAK16 homolog)
- METRN (meteorin, glial cell differentiation regulator)
- MREG (melanoregulin)
- MYO15A (myosin XVA)
- NCS1 (neuronal calcium sensor 1)
- NOL10 (nucleolar protein 10)
- NR1D2 (nuclear receptor subfamily 1 group D member 2)
- OCLN (occludin)
- P2RY11 (purinergic receptor P2Y11)
- PADI2 (peptidyl arginine deiminase 2)
- PARP3 (poly(ADP-ribose) polymerase family member 3)
- PBOV1 (prostate and breast cancer overexpressed 1)
- PCK1 (phosphoenolpyruvate carboxykinase 1)
- PCOLCE2 (procollagen C-endopeptidase enhancer 2)
- PER3 (period circadian regulator 3)
- PFKM (phosphofructokinase, muscle)
- PIGQ (phosphatidylinositol glycan anchor biosynthesis class Q)
- PMFBP1 (polyamine modulated factor 1 binding protein 1)
- POMZP3 (POM121 and ZP3 fusion)
- PRB3 (proline rich protein BstNI subfamily 3)
- PRICKLE3 (prickle planar cell polarity protein 3)
- PSAT1 (phosphoserine aminotransferase 1)
- RAB3A (RAB3A, member RAS oncogene family)
- REC8 (REC8 meiotic cohesin complex component)
- REM1 (RRAD and GEM like GTPase 1)
- RHOB (ras homolog family member B)
- RPL23AP53 (ribosomal protein L23a pseudogene 53)
- RRP9 (ribosomal RNA processing 9, U3 small nucleolar RNA binding protein)
- SCARB1 (scavenger receptor class B member 1)
- SCN10A (sodium voltage-gated channel alpha subunit 10)
- SERPINI2 (serpin family I member 2)
- SGPP1 (sphingosine-1-phosphate phosphatase 1)
- SH3GLB2 (SH3 domain containing GRB2 like, endophilin B2)
- SLC12A9 (solute carrier family 12 member 9)
- SLC35F5 (solute carrier family 35 member F5)
- SOX12 (SRY-box transcription factor 12)
- SPATA20 (spermatogenesis associated 20)
- SPATA2L (spermatogenesis associated 2 like)
- SPR (sepiapterin reductase)
- STAG3L4 (STAG3 cohesin complex component like 4 (pseudogene))
- SYTL2 (synaptotagmin like 2)
- TEC (tec protein tyrosine kinase)
- TERT (telomerase reverse transcriptase)
- TMEM268 (transmembrane protein 268)
- TMEM53 (transmembrane protein 53)
- TRMT44 (tRNA methyltransferase 44 homolog)
- UAP1L1 (UDP-N-acetylglucosamine pyrophosphorylase 1 like 1)
- URB2 (URB2 ribosome biogenesis homolog)
- UTP20 (UTP20 small subunit processome component)
- VCPIP1 (valosin containing protein interacting protein 1)
- VPS33A (VPS33A core subunit of CORVET and HOPS complexes)
- WDR18 (WD repeat domain 18)
- YOD1 (YOD1 deubiquitinase)
- ZNF215 (zinc finger protein 215)
- ZNF225 (zinc finger protein 225)
- ZNF721 (zinc finger protein 721)
- ZNF749 (zinc finger protein 749)
- ZNF768 (zinc finger protein 768)
